Organism: Homo sapiens
Source: Enrichr library LINCS L1000 Chem Pert
Set type: genes differentially expressed after treatment with a drug or compound
Resource: https://clue.io/

Up-regulated or higher (89):
WSB1, RUBCNL, MFAP5, ABCA8, CALD1, IFITM1, SHTN1, ANOS1, MDFIC, LMO3, GPX3, PDZD2, ANK3, PRKAR2B, CHI3L1, HLA-DQA1, POLR2E, COL5A2, CFI, PLIN1, TFPI2, APOD, IFITM2, SH3BGR, FTH1,
PCSK6, CRYAB, ACAT1, ID4, RHOBTB3, CXCL8, SESN1, SEMA3A, SFRP1, SORBS1, HLA-DQB1, DNPH1, LPL, TCF4, TIMP3, SDC2, TENT5A, ALDOA, ME1, RCAN1, TTC3, NRCAM, CLC, ADIPOQ, KLF6,
MSX1, SERPING1, FBN1, PLA2G2A, EI24, EPHX1, FOLR1, KLK10, MT1E, ACKR1, HCAR3, VWA5A, FCGR3B, ALDH1A3, SIK1, EGR1, NNMT, OPHN1, CCND2, BSG, ALDH2, GSTP1, GPM6A, GBP1, SERPINF1,
ATF3, IFITM3, ARPP19, LCN2, RBP1, AMFR, G0S2, ECM1, QDPR, CPM, MXRA5, HSP90B1, IFT57, STC1

Down-regulated or lower (50):
MGP, ZHX2, CDKN1B, TACSTD2, TSPYL5, CRYBG1, CDC42EP4, POP4, DNAJB1, PTGER4, ICAM2, MREG, PCNA, IMP3, EPHA3, SLC2A10, LDLR, XBP1, JMJD6, TSKU, CCNE2, PLPP3, CCNF, CANT1, CRNKL1,
WASHC4, HSPA8, SLC27A3, SLC38A1, SLC38A2, POLG2, PATZ1, NUP62, MYB, EAF2, BAG3, CD9, MARCKS, HPGD, TOX3, GATA3, SORL1, CD58, TBX2, RPP38, GINS1, SLC24A3, MSMB, ABCF3, TIMM9

Set: LJP009 MCF7 24H-ponatinib-10
